# Faropenem

Organism: Homo sapiens
Source: Enrichr library LINCS L1000 Chem Pert Consensus Sigs
Set type: genes differentially expressed after treatment with a drug or compound
Resource: https://maayanlab.cloud/sigcom-lincs/#/Download

Up-regulated or higher (243):
ACAT2, ADAT1, ADIRF, ADRM1, ALB, ALCAM, AMDHD2, AMIGO2, ANPEP, ANXA3, AP3S1, APBB2, AREG, ARG2, ARHGAP29, ARNT2, ASS1, ATP5PD, ATP6V1D, BCAT1, BIRC3, BMPR1A, BTF3, CA2, CACNA2D2,
CADM1, CAMK2N1, CAMSAP2, CARD10, CARHSP1, CAST, CAV1, CAV2, CCNB1, CCNC, CCNE2, CCP110, CCT2, CCT4, CCT5, CD81, CDC42BPB, CDCA4, CDK18, CDKN2C, CGA, CHN1, CKAP2, CLIC3, COL1A2,
COL4A1, COL6A1, COL6A2, COL9A3, COMMD8, COXFA4L2, CPE, CRIP2, CRK, CRYBG1, CSRP2, CST6, CTSV, CX3CL1, CXADR, CXCL10, CXCL14, CXCL9, DAXX, DCPH1, DENND1B, DHRS2, DLK1, DNAJA3, DPP4,
DSG1, DST, DUSP11, EDN3, EEF1A2, EIF2S3, EIF5A, ENO1, ENPEP, ENPP2, ESD, ESR1, FBP1, FERMT2, FGFR1, FGFR3, FKBP4, FOLR1, FSCN1, FSD1, FZD6, GATM, GDF3, GINS1, GPER1,
GPHN, GTPBP8, GUCY1A1, HAPLN1, HILPDA, HOXB6, HSDL2, HSP90AA1, HSPA4L, HSPA8, HSPH1, ID1, ID3, IFI27, IFITM3, IL15, IRF7, ITM2C, KATNA1, KRT14, KRT17, KRT18, KRT8, LAMP5, LAP3,
LY6E, MAGEA1, MAGEA12, MAGEA3, MAGEA6, MAPKAPK2, MATN2, METRN, MGLL, MME, MMP2, MMP9, MNAT1, MOCS2, MPZL2, MRPL18, MSMO1, MT1E, MT1F, MT1G, MT1H, MT1HL1, MT2A, MYBL1, NCAPG,
NDNF, NDRG1, NEFH, NELL2, NETO2, NMU, NPTX2, NREP, NUAK1, NUP85, NVL, OAZ1, PAK1, PCLO, PDGFC, PDZD2, PEG3, PEX3, PFKL, PGAM1, PGK1, PLA2G4A, PLS3, PODXL, POLR2I,
PPA1, PPP1R13B, PRIM1, PRPF4, PSMA3, PSMA7, PTGES3, PTN, PTTG1IP, RAB29, RAP1GAP2, RAPGEF5, RBM34, RETREG1, RGS5, RIDA, RMND1, RNH1, RPS6KA2, S100A2, SAP30, SC5D, SCGB1D2, SCGB2A1, SDC2,
SEMA6A, SERPINA1, SERPINA5, SFTPC, SHC1, SLBP, SLC25A32, SLC35A5, SLC38A1, SLC39A8, SLC75A1, SORBS3, SORL1, SPARCL1, SPRY4, ST13, STC1, STIMATE, STK17A, STN1, SUB1, SUCLA2, TAGLN2, TBCA, TCEA1,
TCP1, TGDS, TIMM9, TIMP1, TLE2, TMEM45A, TMSB15A, TPD52, TRIM14, TRIM36, TSPAN12, U2AF1, UBE2D3, UCHL3, USP13, VEGFA, WASHC4, ZFYVE21

Down-regulated or lower (247):
ABCA1, ABCC5, ACTN2, ADH1B, AGFG1, AGR2, AK1, AKAP13, AKR1C1, AKR1C2, AKR1C3, ALDH1A1, ALDH1A3, ALDH2, ALDH3A1, ALDH3B1, AMPD1, APOL1, ARPP21, ASPN, ATP10A, ATP2A2, ATP8A1, BCL11B, BCL2A1,
BLVRB, BPIFA1, BUD23, C1R, C1S, C5AR1, CA12, CAPN3, CARMIL1, CCL18, CCR1, CD14, CD163, CD2, CD36, CD3E, CD8A, CELF2, CES1, CFB, CHD7, CHRDL1, CLDN7, COQ8A, CRISP3,
CSF2RB, CTSK, CXCL13, CXCL5, CYP1A2, CYP1B1, CYP27A1, DAPK1, DCN, DDIT3, DDX3Y, DES, DNAJC10, DNMBP, DPM3, EDEM3, EFEMP1, EIF1AY, EIF2AK3, ELN, EMP1, ERBB4, FABP4, FAM171A1, FAM8A1,
FBLN1, FBLN5, FCGR2C, FCMR, FCN1, FGR, FHL1, FIS1, FKBP11, FMOD, FN1, FOSB, FOSL2, FOXG1, FUCA1, FXYD3, GABARAPL1, GABRP, GALNT3, GATA6, GCLC, GCNT3, GEM, GNAI1, GNG11,
GPX2, GSTA4, GTPBP4, GZMA, HACD1, HAT1, HNMT, IKBKE, IKZF1, IL1RN, INAVA, IRS2, ITGA6, ITGAM, JMJD1C, KDM5D, KDM7A, KLF9, KRT19, KYNU, LCK, LCN2, LEF1, LEPR, LMOD1,
LPAR6, LRRC32, LTBR, LTF, LY96, MAF, MAMLD1, MAOA, MB, MCOLN1, MED1, MEF2C, MEIS1, MICAL2, MINDY1, MLPH, MMP7, MRPS2, MSRB2, MUC5AC, MYBPC1, MYH11, MYOG, NAMPT, NBR1,
NFATC3, NFATC4, NOTCH1, NR4A2, NR4A3, NTS, OXA1L, PDE4DIP, PFKM, PGC, PIP, PLA2G2A, PLAUR, PLEKHB1, PLN, PLTP, PNISR, POU2AF1, PPP1R15A, PRKCQ, PROM1, PTGES, PTPRM, RARRES1, RCBTB2,
REG3A, RELB, RGS2, RNF167, ROR1, RPL10, RPRD2, RPS4Y1, S100A11, S100A8, S100A9, S100P, SAT1, SCD5, SEC16A, SERPINB2, SETBP1, SH3BP4, SKAP1, SLA, SLAMF1, SLC12A6, SLC16A6, SLC25A14, SLC44A4,
SLC5A6, SLC7A7, SNAP25, SNCA, SORBS1, SORBS2, SPAG6, SPINK4, SPINT2, SPOCK2, SRC, SRPX, STAM, STUB1, SVEP1, SVIL, SYNE1, TACSTD2, TAF15, TCN1, TESC, TFPI2, TGM2, TIMP4, TKTL1,
TLK2, TLR4, TMEM164, TMEM47, TNFAIP3, TNFRSF10B, TOB1, TRAPPC3, TRIB2, TTN, UBE2D1, UPF2, UPK1B, VCAN, VTCN1, WDR37, WIPI1, YME1L1, ZC3HAV1, ZEB2, ZFP36L1, ZNF106
